# Staurosporine-1.3 uM in DMSO-Rat-Primary rat hepatocytes-0.67d

Organism: Rattus norvegicus
Source: Enrichr library DrugMatrix
Set type: genes differentially expressed in rat or human cells and tissues after a compound
Resource: https://ntp.niehs.nih.gov/drugmatrix/

Up-regulated or higher (301):
Abcb11, Abcf2, Abhd2, Acaa2, Acads, Acot9, Adam15, Adora3, Adtrp, Ahcy, Ak3, Akr1a1, Akr1c14, Akr7a3, Aldh16a1, Aldh3a2, Alg5, Anp32a, Apcs, Apoa1, Apoa2, Apoc1, Arf4, Arl6ip5, Armc10,
Asns, Atad1, Atosb, Atp1b1, Atp5mc3, Bag3, Banf1, Bin1, Bsg, Bysl, Bzw1, C13h1orf115, C3, C4bpa, C9, Cacybp, Canx, Ccdc47, Ccdc51, Ccng1, Cd2ap, Cdh1, Cept1, Cfi, Chmp5,
Chst10, Cks2, Clcc1, Clta, Cmbl, Cnot7, Cnppd1, Cog3, Copa, Copb2, Copg1, Cops2, Cops4, Copz1, Coq4, Cp, Cpb2, Cpq, Crot, Ctbp1, Cth, Ctsf, Cul3, Cxcl11, Cxcl16,
Cyb5a, Cyp1a2, Cyp2a2, Cyp2c22, Cyp3a23-3a1, Dcakd, Dctn5, Ddi2, Ddx1, Dnajc3, Dnpep, Dohh, Dram2, Dstn, Dusp2, Dusp22, Echs1, Eef1b2, Eif4e2, Emc10, Ephx1, Erlin1, Etf1, Fahd2a, Fam107b,
Fat1, Fetub, Fth1, Gars1, Gclc, Gdi2, Gfer, Glod5, Glyatl2, Gnai3, Golga7, Gpat4, Gspt1, Gstp1, Gypc, Hadh, Hadhb, Hao2, Hcfc1r1, Hmga2, Hmgn1, Hmox1, Hnrnpa1, Hnrnpf, Hrg,
Hspa8, Iars1, Ibsp, Icam1, Ifrd1, Ing4, Inhbe, Irf7, Itih4, Kcna2, Kdelr1, Lamp2, Lcn2, Ldha, Ldhal1, Lsr, Lurap1l, Lypla2, Mal2, Manba, Mgat3, Mgst1, Minpp1, Mkln1, Mpc1,
Mpp1, Mrpl16, Mrpl9, Mrps23, Mrps5, Msmo1, Msrb1, Mterf4, Myadm, Myh9, Nek9, Ninj1, Nipsnap3a, Nlgn2, Npm1, Nptxr, Nr1h3, Nupr1, Osgin1, P4hb, Pabir1, Pacc1, Pah, Pbld1, Pcbp1,
Pccb, Pck1, Pdia4, Pecr, Perp, Pfdn1, Pgap6, Pgk1, Pgrmc1, Pigr, Pkp2, Plbd2, Plg, Plk2, Pmvk, Pnpla2, Pon1, Popdc2, Ppm1b, Ppp1cb, Ppp2ca, Prdx1, Proc, Prph, Psma1,
Psmb10, Psmb7, Psmd13, Psmd5, Psme3, Psme4, Pten, Ptgr1, Ptprj, Ran, Rarres2, Rbbp7, Rbm10, Rcl1, Rexo2, Rhoa, Rnf10, Rnh1, Rpl10, Rpl23, Rps15, Rrp7a, Rsad2, Sars1, Sc5d,
Scamp2, Sdcbp, Sdhb, Sec22b, Selenbp1, Selenof, Selenop, Serp1, Serpina3c, Serpina3m, Serpina3n, Sert1, Sertad1, Sf3b2, Sft2d2, Skap2, Skic8, Slc2a2, Slc31a1, Slc38a3, Slc3a2, Slc40a1, Slc4a4, Slpi, Smad5,
Smim14, Sms, Snw1, Sorbs2, Spp2, Srsf11, Srsf5, Ssna1, Stap2, Stat3, Suclg1, Sypl1, Tacr1, Taldo1, Tars1, Tbca, Tcp1, Tfrc, Timm13, Tm4sf4, Tmed2, Tmem205, Tmem222, Tpm4, Tpp1,
Tram1, Trim28, Tsen34, Tsku, Tubb4b, Tubb5, Txn1, U2surp-ps1, Ube2g2, Ube2j2, Ubl3, Ubqln1, Ugdh, Ugp2, UGT1A6, Usp5, Vdac2, Vkorc1, Vmp1, Vps36, Vps51, Vtn, Wdr83os, Yme1l1, Ywhah,
Zfp688

Down-regulated or lower (299):
Prkd2, Dync1i2, Opa1, C1qbp, Cyp2c11, Esd, Macroh2a1, Slc22a18, Pqbp1, Npc2, Rasa1, Sod2, Tuba1b, Dnajc15, Atp5po, Grpel1, Asgr1, Tpt1, Utp3, Ccnl1, Ang, Churc1, Cebpd, Osbpl9, Eif3h,
S100a16, Tor3a, Ebpl, Psma6, Appbp2, Gadd45gip1, Trappc6a, Dot1l, Urod, Raly, Esam, Rps11, Nptn, Mrps30, Psme1, LOC685548, Fam120a, Rnls, Dnajc24, Dynll1, Rnf19a, Pnp, Phlda3, Xpo7, Rnaset2,
Pfdn2, LOC494529, Psmd2, Rpl29, Clu, Grhpr, Psmb3, Slc31a2, Gnpnat1, Cuta, Sumo3, Prdx2, Sh3bgr, Comtd1, Lamtor1, Tmod3, Hdhd5, Fkbp1a, Col4a1, Cfl1, Tmem254, Cd302, Psmd6, Gstm1, Galnt2,
Dennd6a, Mfn2, Pgap2, Zfp36l1, Rps20, Dsp, Creld2, Bola1, Cd14, Itm2c, C1h11orf98, Slc25a3, Snrnp27, Fam111a, Tmem50a, Tmem43, Fez2, Man2c1, Timcc, Atp6v0b, Itih3, Sptbn1, Eif4ebp1, Ube2r2, RGD1564906,
Ap2m1, Acta2, Tln1, Gbe1, Fads3, Pole4, Fam216a, Cd63, Rheb, Psmb4, Ppa1, RGD1561181, Urah, Hp, Atp6v1c1, Pts, Ddx50, Pnrc1, Uqcrh, Acad8, Guk1, Atp5mc2, Bms1, Maml3, Shmt2,
Prr13, Erp29, Naxe, Bckdhb, Ppp1cc, Gpnmb, Serpina10, Ddx42, Nqo1, Rpl35a, Timm8a1, Manf, Fkbp11, Nme2, Ybx1, Sec11a, Apoe, Rab11a, Carhsp1, Btg3, Fam98a, Mdh2, Sdf2l1, Stmn1, Azgp1,
Pdlim1, Mast4, Ccl2, Hspa5, Bex3, Cxcl9, Rbp1, Cdc42, Scp2, Gsta2, Ephx2, Ndufaf8, Nsa2, Xylb, Pum3, Rpl21, Rbm8a, Rps8, Mrpl27, Bax, Pfdn5, Mrpl28, Nubp1, Enpep, Xpo1,
Grk2, Rsl1d1, Comt, Agrn, Cyp2e1, Tceal9, Ndufb11, Gtf2b, Sub1, Csgalnact2, Ypel3, Zfp219, Ntmt1, Rps19, Uqcrc2, Stt3b, Mrpl17, Atp6v1f, Trpm7, Jtb, Prelid1, Timm23, Plaat3, Tecpr1, Yrdc,
Rps3a, Atp5pb, Fcgrt, Ccdc43, Sult1a1, Nedd8, Irak1, Rpl32, Fnbp4, Hspbp1, Cd276, Ndufb7, LOC120101643, Hspe1, Fabp1, Sod1, Lrrfip2, Mgmt, Tmed9, Enpp3, Atp6ap2, Eif5, Btg2, Cyp1a1, Palm2akap2,
Jagn1, Mtarc2, Rraga, Unc50, Pgam1, Pdrg1, Orm1, Cdv3l1, Serping1, Dpm2, Cisd3, Ostf1, Psmc1, Kansl2, Cdc50a, Ndufa5, Lrp2, Stk10, Rack1, Tmed10, Cr1l, Rps17, Cyp51, Fam162a, Egln1,
Flna, Alb, Smim26, C1s, Renbp, Rras, Gnb1, Rpl12, Lsm5, Cox5a, Pdia3, Rps5, Cisd1, Ndufb8, Ca3, Mrps28, Atf3, Vps29, Gc, Tgm2, Adora1, Eef1g, Itpa, Mmp14, Hprt1,
Bri3, A2m, Ufsp2, Snrpel1, RGD1565157, Ndufa3, Ilk, Parp2, Pdcd6ip, Polr2g, Clns1a, Atp5mf, Rps10, Kdelr2, Cdh17, Clk2, Trak2, Acta1, Ajuba, Elovl1, Selenoh, Lmbrd1, Dmac1, Gadd45a
